Set: SLC26A1
Species: Homo sapiens
Database: Harmonizome dataset LINCS L1000 CMAP CRISPR Knockout Consensus Signatures
Description: solute carrier family 26 (anion exchanger), member 1. This gene is a member of a family of sulfate/anion transporter genes. Family members are well conserved in their genomic (number and size of exons) and protein (aa length among species) structures, but have markedly different tissue expression patterns. This gene is primarily expressed in the liver, pancreas, and brain. Three splice variants that encode different isoforms have been identified. [provided by RefSeq, Jul 2008] (NCBI Entrez Gene Database, 10861)
Link: https://ncbi.nlm.nih.gov/gene/10861
Set type: gene perturbation
Association: gene-gene associations by differential expression of gene A following perturbation of gene B
Measurement: gene expression by L1000 assay

Increased expression (249):
SYNGR3, SIRT3, MAGEA3, CHI3L1, KRT15, PUF60, KRT5, FOXG1, FGFR3, FOLR1, MMP12, POU2AF1, SLC2A5, NEFH, FTH1, ALOX5AP, ID1, DSP, CD38, CD40, PRKCA, KRT14, SLPI, ID3, GABRP,
MAGEA12, ALDH5A1, JCHAIN, TM9SF3, CD9, LAPTM4B, CCL4, CTNND1, SRD5A1, C1QA, S100A10, MAGEA1, TARP, DENND1B, CTSZ, GCLC, AQP3, DIRAS3, ARG2, MZB1, BHLHE41, ZNF395, MMP10, MXRA7, AOC1,
ETHE1, SLC2A1, LTF, CD8A, MAGEA4, AUTS2, PRAME, CAMK2N1, GZMH, APOBEC3G, PNMA2, ITM2C, KLF5, FKBP11, RCAN1, CYP4B1, HMGCS2, CX3CL1, TNFRSF17, C1QB, BPGM, FOXD1, TMEM176B, SCN3A, CLEC5A,
P3H2, POLG2, PFKP, SPOCK2, TYMS, FABP7, PRSS21, FOXF2, KIFAP3, PEX5, RBM34, MMP7, PAPSS1, CSGALNACT1, RCBTB2, GPM6A, KRT6A, PENK, CD59, TOX, MET, IGLL1, SLC22A4, GNLY, TAX1BP3,
NTRK2, CTSB, ADORA2B, SLC1A3, ACOT7, CEACAM7, LEF1, SLC14A1, XCL1, CD177, FCGBP, YWHAH, CCL5, CST7, CXCL13, GADD45A, GZMB, PMP2, WARS1, GLOD4, RIMS3, YBX3, TAPBP, PGAM1, ID4,
DRC9, KRT13, GFAP, VOPP1, CHI3L2, PTPRK, PRF1, ARNT2, GGH, SLC2A3, FXYD5, MAP9, TFDP2, SI, BAMBI, SSX1, MICAL3, AKR7A2, KRT17, SOX9, TMEM176A, MAPK1, SAMSN1, PDLIM1, TMEM14A,
APOBEC3B, SLC7A5, MAGEB2, FZD5, SLC15A2, UBE2J1, CLEC2D, TNFRSF21, CDH3, PGGHG, RRAS2, PI3, CD1E, BLNK, LAMB3, KLRC3, PIK3CA, PLBD1, COL1A2, RIPK4, CNOT4, GPRC5A, NLRP2, CASP10, GPI,
TPI1, GPM6B, STAT4, MLF1, IVNS1ABP, KRT16, CX3CR1, KRT7, OLR1, UAP1, SORL1, S100A2, PDE8B, NDRG1, KCNN4, DLX2, BRD3OS, IL13RA2, VEGFA, STEAP3, FBXO11, PLA2G4A, EXT1, PRSS16, USP25,
ENPP2, H2BC5, ALOX5, TPST2, IL2RB, H2AC6, ELF3, BBOX1, COL6A1, RRAS, BIK, IRF2, IL27RA, ABCC3, PTPN22, EPB41L1, PEA15, OXTR, AHCYL2, TM6SF1, TEAD4, HTRA1, FCER1A, RUNX3, NOC3L,
HSPA8, DCAF8, WDR41, CCDC88A, AGRN, LY6H, CP, SLC17A6, POU4F1, PPP2R2B, TRAF3IP2, IPO13, ZBED2, EGR2, EPHX2, DIPK1A, RFC2, INAVA, RELB, ERAP1, MCM5, CD1B, PDE4A, EPS8L2

Decreased expression (250):
CXCL14, ZDHHC6, CD36, FABP4, LSM5, ASPN, PRDX2, LXN, PLN, CXCL12, ADH1B, LYZ, GAS1, PDGFRL, SFRP1, MYH11, MTUS1, MFAP5, GPC3, IFI6, ZNF160, MGP, ARMCX1, IGF1, MX2,
PLA2G2A, ARHGAP29, MX1, COL15A1, ZNF721, NPY1R, CILP, HOXC6, THBS1, FHL1, ADIPOQ, PTK2, PLIN1, SLC19A2, THBS4, CHRDL1, COX7A1, IFI27, TNC, GULP1, HAUS2, FGF13, ACAT2, NAT1, ADGRF5,
MBD1, HBB, NOTCH2NLA, DES, SNCA, SPINK1, PROM1, PPP1R1A, SERPINF1, FADS1, TM7SF2, CCL21, EEF1A2, MFAP4, ZNF91, IFIT1, PRR11, CCL19, DCN, ATP8B1, MXRA8, CXCL8, ARHGEF40, GUSBP3, MT1E,
OAS1, CST3, NR2F2, TBC1D9, ABLIM1, ABCA8, RPL10, BST2, ENPP1, TAGLN, ATP1A2, CNN1, PDLIM3, LUM, GOLGA8A, HSD17B7, SORBS1, DIP2A, NKTR, RGS5, LPAR1, LMO2, PLXNC1, TFF1, POSTN,
EXOSC4, RRAGD, HSPB8, XAF1, SVEP1, ACTG2, IL1R1, COL14A1, CASP2, CPVL, C7, SLC39A6, PTGIS, DNMT3A, GOLGA8H, MN1, FBXW12, ISG15, ELK3, RPS27L, IDH2, ZBTB20, ACKR3, COL10A1, RUFY3,
TNNI2, AOC3, LAMP5, SRPX, POLR1B, C1QTNF3, ACACB, NAV3, KHDRBS3, MIR22HG, HERC5, RSAD2, TNFRSF25, TIAL1, RPS17, AQP5, SASH1, FBXL5, MEIS1, SERPINA5, OAS3, CASQ2, MSRB2, ADRA2A, CPE,
IGFBP5, LY86, RAMP3, DEFB4A, TOX3, VCAN, HSPB7, ACSL1, CRISP3, GCH1, PDLIM2, FLRT3, IL6ST, ACTA2, ENPEP, TAOK1, HS3ST2, KANK1, CFD, LONP2, PLAAT3, RAPSN, TSPAN13, RPL36, CXCL1,
GREM1, PDZRN3, ORC6, ZNF611, CLEC3B, ABLIM3, THBS2, ACVR1, ACSL5, NHS, MKNK2, FBN1, MCOLN1, HLA-F-AS1, ANGPTL2, TIMP3, CHD9, IRS1, RELN, ABCC5, NAV2, DCPH1, CDKN1C, PALMD, MYCN,
CTSG, DDX39A, THBD, TCIM, SCUBE2, MAPT, DPT, RABGGTB, ITGA7, CIDEC, F2R, FILIP1L, ADGRG6, ALDH1A3, UGCG, GGCT, MYL11, IFIT3, ZNF443, IKZF1, ITIH5, GPX2, PFDN4, ETS2, ZCCHC24,
TSPYL5, DYSF, TNNI1, TMSB15A, CAVIN3, ZNF652, UGT2B28, NPIPB3, PLSCR4, RWDD1, PIK3C2B, SYNE1, TPCN1, PRKACB, IFI44L, DDX60, PLIN2, GALNT6, TGFBR3, SP110, CHN2, ECHDC2, LYVE1, CST6, ZNF93
